# CPC010 HEPG2 6H-BRD-K77690805-10.0

Organism: Homo sapiens
Source: Enrichr library LINCS L1000 Chem Pert
Set type: genes differentially expressed after treatment with a drug or compound
Resource: https://clue.io/

Up-regulated or higher (65):
ADAM23, ANXA2P2, ATP6V0A1, BRINP3, BTF3P11, CAPN9, CDC14A, CEBPZ, CMAS, CTSL, CYP2E1, DLEC1, DTNA, DTX2, HAVCR1, HMOX1, HUS1, ID4, IGHMBP2, IL12A, INF2, IQCH, IRF5, ITGA4, ITGB1BP1,
ITPR1, KAT8, KDM5B, LAMA2, LIMCH1, LOC145678, LRRC41, MLEC, NCAPD2, NOX1, NPAS2, NPEPL1, NR0B1, NR0B2, NR3C1, NR4A3, NSUN6, OGT, OR10J1, PCLAF, PGAM1, PPID, PRDM16, PREPL, PRR14,
PSG1, PTMA, REEP4, RPA1, RREB1, SLC25A13, TAF6, TBC1D1, TCF12, TCP10L, TEAD3, YIPF1, ZFAND5, ZNF821, ZNF83

Down-regulated or lower (48):
- ABHD2 (abhydrolase domain containing 2, acylglycerol lipase)
- ADCY2 (adenylate cyclase 2)
- ADGRB1 (adhesion G protein-coupled receptor B1)
- AKR1C1 (aldo-keto reductase family 1 member C1)
- AMZ2 (archaelysin family metallopeptidase 2)
- ANGPT2 (angiopoietin 2)
- APOL5 (apolipoprotein L5)
- ARHGAP25 (Rho GTPase activating protein 25)
- ARHGAP35 (Rho GTPase activating protein 35)
- ASAH1 (N-acylsphingosine amidohydrolase 1)
- ASGR2 (asialoglycoprotein receptor 2)
- ASMT (acetylserotonin O-methyltransferase)
- ATG12 (autophagy related 12)
- ATXN7L1 (ataxin 7 like 1)
- BABAM2 (BRISC and BRCA1 A complex member 2)
- BAHD1 (bromo adjacent homology domain containing 1)
- BCL2 (BCL2 apoptosis regulator)
- BGN (biglycan)
- BHLHE41 (basic helix-loop-helix family member e41)
- CAPNS1 (calpain small subunit 1)
- CAPRIN1 (cell cycle associated protein 1)
- CASKIN2 (CASK interacting protein 2)
- CD7 (CD7 molecule)
- CDK6 (cyclin dependent kinase 6)
- CENPS (centromere protein S)
- COL19A1 (collagen type XIX alpha 1 chain)
- CPNE6 (copine 6)
- CPS1-IT1 (CPS1 intronic transcript 1)
- CRB1 (crumbs cell polarity complex component 1)
- DCAF7 (DDB1 and CUL4 associated factor 7)
- DHRS2 (dehydrogenase/reductase 2)
- EID1 (EP300 interacting inhibitor of differentiation 1)
- FAM193A (family with sequence similarity 193 member A)
- GAP43 (growth associated protein 43)
- GTF2E2 (general transcription factor IIE subunit 2)
- H3C11 (H3 clustered histone 11)
- HMGCS1 (3-hydroxy-3-methylglutaryl-CoA synthase 1)
- HNRNPH2 (heterogeneous nuclear ribonucleoprotein H2)
- ICMT (isoprenylcysteine carboxyl methyltransferase)
- IFNA2 (interferon alpha 2)
- IL13RA1 (interleukin 13 receptor subunit alpha 1)
- KCNJ12 (potassium inwardly rectifying channel subfamily J member 12)
- LHFPL6 (LHFPL tetraspan subfamily member 6)
- LRRC15 (leucine rich repeat containing 15)
- PLK1 (polo like kinase 1)
- RAB11FIP2 (RAB11 family interacting protein 2)
- TIMELESS (timeless circadian regulator)
- TM9SF3 (transmembrane 9 superfamily member 3)
